Organism: Homo sapiens
Source: Enrichr library LINCS L1000 Chem Pert
Set type: genes differentially expressed after treatment with a drug or compound
Resource: https://clue.io/

Up-regulated or higher (74):
ABCE1, ACSF2, ADA, AGER, AHCYL2, ANAPC5, BBIP1, BCL6, BDH2, BIK, CAT, CCNC, CCNH, CD163, CD44, CDKN2D, CHML, CRTAP, DDB1, DICER1, DOCK6, DOCK9, DTNA, EID1, FBXO24,
FOXM1, GLO1, GPC1, HAVCR1, HDGFL3, HGD, HUS1, IDH2, IFT81, IGHM, IL6ST, INF2, ING1, INPP5B, IQCH, ITGA10, ITGA2B, ITGB4, ITSN1, KATNA1, KBTBD11, KCNJ12, KCNMA1, LHCGR, LMF2,
MAGI2, MAN2B1, MSX1, NOS2, NPHP4, NRP1, NRXN2, PDLIM4, PHC1, PPID, PPP2R5D, PRPSAP2, PSG3, PTGES3, PTPN1, RIPOR1, RNPS1, SYNRG, TBX10, TIMM44, WFDC8, XK, ZFAND5, ZNF329

Down-regulated or lower (139):
ABCF1, ACAT1, ADAM11, ADCY10, ADH5, AGK, AGRP, AIPL1, AKAP13, ALX4, AMACR, AMDHD2, ANGPTL2, ANKRD10, ANXA5, APOOL, ARG2, ARHGAP25, ARHGAP35, ARMC9, ASMT, ASMTL-AS1, ATP2C1, ATXN7L1, AUH,
AUP1, AURKA, BHLHE40, BNIP3L, CA4, CACNA1I, CASP10, CASP3, CBR3, CCKBR, CCN2, CCNL1, CCT6A, CCT8, CD47, CD6, CDKN1C, CEP135, CEP83, CKB, CLDN11, COIL, COL9A2, COPS7A, CORO1A,
CPSF1, CREBBP, CSNK2A1, CTRL, CYBB, CYP27B1, CYP51A1, DAXX, DCLK2, DENR, DHX34, DKK3, DLEU1, DMAC2L, DNAJA3, DNAL4, DOC2B, DPP6, DVL2, ECH1, EDA, EED, EGFR, EIF2B1, EPB41L2,
ERAP1, FAM149B1, FGFR1, FGFR2, FKBP4, FKSG49, FLT3LG, FMNL1, FOXC2, FPGT, GABRA5, GALNS, GARRE1, GATA3, GK, GNA12, GNAS, GNPDA1, GUCA1A, H4C5, HAND2, HDAC6, HDGFL3, HEG1, HIKESHI,
HR, HROB, HSD17B11, HSPH1, IPO13, IPO9, JMJD6, KHDC4, KIF14, KIF5C, KLHL21, LIPA, LPGAT1, MELK, MNAT1, MTCL1, NNT, OXA1L, OXCT1, PAGR1, PAX8, PCM1, PHGDH, PHKB, PTK2B,
RAB3GAP1, RASA1, RHOV, SGF29, SH3BP5, SLC25A14, SMNDC1, SPAG7, STAT5B, TIMP2, TRMT5, UBE3C, YJU2, ZNF586

Set: CPC014 HCC515 6H-BRD-A60245366-10.0
